Organism: Homo sapiens
Source: Enrichr library LINCS L1000 Chem Pert
Set type: genes differentially expressed after treatment with a drug or compound
Resource: https://clue.io/

Up-regulated or higher (86):
- BCL2 (BCL2 apoptosis regulator)
- PLXNA1 (plexin A1)
- ZNF586 (zinc finger protein 586)
- ISOC1 (isochorismatase domain containing 1)
- DNASE1L3 (deoxyribonuclease 1L3)
- ACVR2B (activin A receptor type 2B)
- RETREG2 (reticulophagy regulator family member 2)
- GFPT2 (glutamine--fructose-6-phosphate transaminase 2)
- ALG8 (ALG8 alpha-1,3-glucosyltransferase)
- APBA1 (amyloid beta precursor protein binding family A member 1)
- FOSL2 (FOS like 2, AP-1 transcription factor subunit)
- DSG2 (desmoglein 2)
- P4HTM (prolyl 4-hydroxylase, transmembrane)
- DKC1 (dyskerin pseudouridine synthase 1)
- CRISP1 (cysteine rich secretory protein 1)
- CD8B (CD8 subunit beta)
- TAF7L (TATA-box binding protein associated factor 7 like)
- CDKN2A (cyclin dependent kinase inhibitor 2A)
- VCAM1 (vascular cell adhesion molecule 1)
- DNAJB1 (DnaJ heat shock protein family (Hsp40) member B1)
- DNAH3 (dynein axonemal heavy chain 3)
- GADD45A (growth arrest and DNA damage inducible alpha)
- FBXO24 (F-box protein 24)
- PATJ (PATJ crumbs cell polarity complex component)
- SPINK2 (serine peptidase inhibitor Kazal type 2)
- ARHGAP28 (Rho GTPase activating protein 28)
- C6orf120 (chromosome 6 open reading frame 120)
- AMZ2 (archaelysin family metallopeptidase 2)
- CALCRL (calcitonin receptor like receptor)
- MELK (maternal embryonic leucine zipper kinase)
- CSF2 (colony stimulating factor 2)
- CCNA1 (cyclin A1)
- CA5BP1 (carbonic anhydrase 5B pseudogene 1)
- SOD2 (superoxide dismutase 2)
- AURKA (aurora kinase A)
- SRC (SRC proto-oncogene, non-receptor tyrosine kinase)
- CHRDL1 (chordin like 1)
- GNAS (GNAS complex locus)
- CRH (corticotropin releasing hormone)
- MAP2K5 (mitogen-activated protein kinase kinase 5)
- ADRA1A (adrenoceptor alpha 1A)
- CEACAM3 (CEA cell adhesion molecule 3)
- EXOG (exo/endonuclease G)
- FGF8 (fibroblast growth factor 8)
- ETAA1 (ETAA1 activator of ATR kinase)
- ANGEL2 (angel homolog 2)
- COPS8 (COP9 signalosome subunit 8)
- COL1A1 (collagen type I alpha 1 chain)
- ZNF512B (zinc finger protein 512B)
- CDKN1C (cyclin dependent kinase inhibitor 1C)
- PTBP2 (polypyrimidine tract binding protein 2)
- F7 (coagulation factor VII)
- TGFB2 (transforming growth factor beta 2)
- IL2RB (interleukin 2 receptor subunit beta)
- APOE (apolipoprotein E)
- CLEC4A (C-type lectin domain family 4 member A)
- CCDC144A (coiled-coil domain containing 144A)
- CACNA1D (calcium voltage-gated channel subunit alpha1 D)
- BTF3P11 (basic transcription factor 3 pseudogene 11)
- IGHM (immunoglobulin heavy constant mu)
- KCNQ1 (potassium voltage-gated channel subfamily Q member 1)
- SLC25A4 (solute carrier family 25 member 4)
- CCNA2 (cyclin A2)
- ZNF451 (zinc finger protein 451)
- ATP8B3 (ATPase phospholipid transporting 8B3)
- NAXD (NAD(P)HX dehydratase)
- KANSL1L (KAT8 regulatory NSL complex subunit 1 like)
- PLAAT2 (phospholipase A and acyltransferase 2)
- ATXN10 (ataxin 10)
- HES1 (hes family bHLH transcription factor 1)
- ITSN1 (intersectin 1)
- ADAM28 (ADAM metallopeptidase domain 28)
- USP22 (ubiquitin specific peptidase 22)
- CA12 (carbonic anhydrase 12)
- SDHB (succinate dehydrogenase complex iron sulfur subunit B)
- CPNE6 (copine 6)
- MAP3K4 (mitogen-activated protein kinase kinase kinase 4)
- CTNNA1 (catenin alpha 1)
- DRP2 (dystrophin related protein 2)
- HSPH1 (heat shock protein family H (Hsp110) member 1)
- PLS1 (plastin 1)
- FAM182B (family with sequence similarity 182 member B)
- COPS7B (COP9 signalosome subunit 7B)
- FRMPD1 (FERM and PDZ domain containing 1)
- H2AX (H2A.X variant histone)
- DST (dystonin)

Down-regulated or lower (107):
IL1A DIAPH1 CISD1 PCLAF FHL1 FOXI1 JPT2 DAXX AUP1 ERLIN1 RFC2 AP1S2 GHITM ASGR1 ANK2 KCNK5 EPHA3 PSMD2 AHI1 GFER ALX3 OGT CROCC ATP9A CHL1
DDX3X FBXL5 NPAS1 METRN FHL2 TP53BP1 GML SGF29 ATP6V0E2 GPR137 EYA2 DDX43 BCR CDHR1 DIDO1 CAV1 TSPAN3 TRMT5 ATP2B1 TCERG1 TUBB6 STAT5B COMT HFE SPTAN1
BPHL ERAP1 ACVR1 TRIB1 ACTR2 ARL3 ALMS1 CEP43 H3C8 GABRR2 AKR1C1 TMEM267 CYP2A7P1 ACTR5 SMYD3 ATP6V0E1 CLN3 ERAP2 KLK13 CHD7 DTL BHLHE40 SH3BP5 NOX4 KHDC4
JMJD6 GJD2 LINC01565 DMAC2L CACNB1 ARHGAP25 GAL BMP4 C3 EPHB1 ZNF232 BBS7 IL17RC KNG1 HLA-DMA ARID1A LIPA RRN3 PHKB PCM1 B3GALT1 FBXO42 CASK EPHB2 XBP1
CALU YRDC HBB DNASE2 FAM120A ALX4 CMKLR1

Set: CPC006 HCC515 6H-hdac6 inhibitor isox-10.0
